# LJP005 HS578T 24H-PD-0325901-10

Organism: Homo sapiens
Source: Enrichr library LINCS L1000 Chem Pert
Set type: genes differentially expressed after treatment with a drug or compound
Resource: https://clue.io/

Up-regulated or higher (84):
ABHD4 ADA ALDH2 ASPN ATP1B1 ATP2B4 ATP9A CAPN1 CD58 CD59 CDKN1A CDKN1C CFB CLU CNN1 CNTNAP2 COL11A1 CRYAB CYFIP2 CYP1B1 DDR1 DDX17 DSTN DUSP1 DUSP22
EPHB2 EPHX1 FGG FOLR1 FUCA1 FUT1 GLS GPX3 H2AC6 H2BC5 HLA-DQA1 HMOX1 IFITM1 IGHM IGKC IGKV1-5 IGKV4-1 LAMB2 LCN2 LMOD1 MAGEA3 MAGED2 MCAM MYCN NTS
NUPR1 NXN OBSL1 PCP4 PDIA5 PHACTR2 PIR PKIG PRDX2 RASGRP1 RCN1 REEP1 RHOB RHOV S100A9 SCD SCNN1A SELENBP1 SERPINB1 SERPINB3 SLC1A4 SLC25A4 SLC26A2 STK26 SULT1A1
TFF3 TM7SF2 TNFAIP2 TP53I3 TPD52L1 TSC22D3 UBXN4 VAV3 YPEL5

Down-regulated or lower (132):
- AKAP7 (A-kinase anchoring protein 7)
- AREG (amphiregulin)
- ARHGDIB (Rho GDP dissociation inhibitor beta)
- ASF1B (anti-silencing function 1B histone chaperone)
- ATAD2 (ATPase family AAA domain containing 2)
- BRCA1 (BRCA1 DNA repair associated)
- BUB1 (BUB1 mitotic checkpoint serine/threonine kinase)
- CALR (calreticulin)
- CCNA2 (cyclin A2)
- CCNB2 (cyclin B2)
- CCND2 (cyclin D2)
- CCNF (cyclin F)
- CDC25A (cell division cycle 25A)
- CDC6 (cell division cycle 6)
- CDCA3 (cell division cycle associated 3)
- CDCA4 (cell division cycle associated 4)
- CDK1 (cyclin dependent kinase 1)
- CDKN2C (cyclin dependent kinase inhibitor 2C)
- CENPF (centromere protein F)
- CENPU (centromere protein U)
- CEP55 (centrosomal protein 55)
- CKS1B (CDC28 protein kinase regulatory subunit 1B)
- CKS2 (CDC28 protein kinase regulatory subunit 2)
- CRYBG1 (crystallin beta-gamma domain containing 1)
- CSE1L (chromosome segregation 1 like)
- CYTL1 (cytokine like 1)
- DKK1 (dickkopf Wnt signaling pathway inhibitor 1)
- DNAJC9 (DnaJ heat shock protein family (Hsp40) member C9)
- DSCC1 (DNA replication and sister chromatid cohesion 1)
- DTL (denticleless E3 ubiquitin protein ligase adapter)
- E2F2 (E2F transcription factor 2)
- ECT2 (epithelial cell transforming 2)
- EGR2 (early growth response 2)
- EGR3 (early growth response 3)
- EMP1 (epithelial membrane protein 1)
- ENC1 (ectodermal-neural cortex 1)
- EREG (epiregulin)
- ETV1 (ETS variant transcription factor 1)
- ETV5 (ETS variant transcription factor 5)
- EZH2 (enhancer of zeste 2 polycomb repressive complex 2 subunit)
- FEN1 (flap structure-specific endonuclease 1)
- FOSL1 (FOS like 1, AP-1 transcription factor subunit)
- FOXM1 (forkhead box M1)
- GABRP (gamma-aminobutyric acid type A receptor subunit pi)
- GINS1 (GINS complex subunit 1)
- GINS2 (GINS complex subunit 2)
- GMNN (geminin DNA replication inhibitor)
- GTSE1 (G2 and S-phase expressed 1)
- HELLS (helicase, lymphoid specific)
- HJURP (Holliday junction recognition protein)
- HMGA1 (high mobility group AT-hook 1)
- HMGB2 (high mobility group box 2)
- HSPA8 (heat shock protein family A (Hsp70) member 8)
- IGF2BP3 (insulin like growth factor 2 mRNA binding protein 3)
- IGFBP2 (insulin like growth factor binding protein 2)
- IGFBP7 (insulin like growth factor binding protein 7)
- IL13RA2 (interleukin 13 receptor subunit alpha 2)
- IL1R2 (interleukin 1 receptor type 2)
- JADE2 (jade family PHD finger 2)
- KIF11 (kinesin family member 11)
- KIF15 (kinesin family member 15)
- KRT6B (keratin 6B)
- LIG1 (DNA ligase 1)
- LPAR1 (lysophosphatidic acid receptor 1)
- MAD2L1 (mitotic arrest deficient 2 like 1)
- MCM10 (minichromosome maintenance 10 replication initiation factor)
- MCM2 (minichromosome maintenance complex component 2)
- MCM3 (minichromosome maintenance complex component 3)
- MCM4 (minichromosome maintenance complex component 4)
- MCM5 (minichromosome maintenance complex component 5)
- MCM6 (minichromosome maintenance complex component 6)
- MCM7 (minichromosome maintenance complex component 7)
- MELK (maternal embryonic leucine zipper kinase)
- MKI67 (marker of proliferation Ki-67)
- MREG (melanoregulin)
- MYBL1 (MYB proto-oncogene like 1)
- MYBPC1 (myosin binding protein C1)
- MYC (MYC proto-oncogene, bHLH transcription factor)
- NCAPG2 (non-SMC condensin II complex subunit G2)
- NCAPH (non-SMC condensin I complex subunit H)
- NDC80 (NDC80 kinetochore complex component)
- NT5E (5'-nucleotidase ecto)
- OAS2 (2'-5'-oligoadenylate synthetase 2)
- ORC6 (origin recognition complex subunit 6)
- PARP2 (poly(ADP-ribose) polymerase 2)
- PCLAF (PCNA clamp associated factor)
- PCNA (proliferating cell nuclear antigen)
- PHLDA1 (pleckstrin homology like domain family A member 1)
- PHLDA2 (pleckstrin homology like domain family A member 2)
- PLK1 (polo like kinase 1)
- PLK4 (polo like kinase 4)
- PNP (purine nucleoside phosphorylase)
- POLE2 (DNA polymerase epsilon 2, accessory subunit)
- PRIM1 (DNA primase subunit 1)
- RAD51 (RAD51 recombinase)
- RAD51AP1 (RAD51 associated protein 1)
- RFC2 (replication factor C subunit 2)
- RFC3 (replication factor C subunit 3)
- RNASEH2A (ribonuclease H2 subunit A)
- RRM1 (ribonucleotide reductase catalytic subunit M1)
- RRM2 (ribonucleotide reductase regulatory subunit M2)
- SERPINE1 (serpin family E member 1)
- SHCBP1 (SHC binding and spindle associated 1)
- SLC16A3 (solute carrier family 16 member 3)
- SNRPB (small nuclear ribonucleoprotein polypeptides B and B1)
- SOX9 (SRY-box transcription factor 9)
- SPRY2 (sprouty RTK signaling antagonist 2)
- SRGN (serglycin)
- STX1A (syntaxin 1A)
- SUV39H1 (SUV39H1 histone lysine methyltransferase)
- TFPI2 (tissue factor pathway inhibitor 2)
- TLR4 (toll like receptor 4)
- TM4SF1 (transmembrane 4 L six family member 1)
- TMPO (thymopoietin)
- TNFAIP6 (TNF alpha induced protein 6)
- TOP2A (DNA topoisomerase II alpha)
- TPX2 (TPX2 microtubule nucleation factor)
- TRIB3 (tribbles pseudokinase 3)
- TRIP13 (thyroid hormone receptor interactor 13)
- TSPAN8 (tetraspanin 8)
- TTK (TTK protein kinase)
- TUBB4B (tubulin beta 4B class IVb)
- TYMS (thymidylate synthetase)
- UAP1 (UDP-N-acetylglucosamine pyrophosphorylase 1)
- UBE2C (ubiquitin conjugating enzyme E2 C)
- UBE2S (ubiquitin conjugating enzyme E2 S)
- UNG (uracil DNA glycosylase)
- USP1 (ubiquitin specific peptidase 1)
- WEE1 (WEE1 G2 checkpoint kinase)
- WNT5A (Wnt family member 5A)
- YKT6 (YKT6 vesicular SNARE protein)
- ZWINT (ZW10 interacting kinetochore protein)
